Organism: Homo sapiens
Source: Harmonizome dataset LINCS L1000 CMAP Chemical Perturbation Consensus Signatures
Set type: small molecule perturbation
Association: gene-small molecule associations by differential expression of gene following small molecule perturbation
Measurement: gene expression by L1000 assay

Increased expression (247):
CCN5, ANPEP, TSSK1B, COASY, CETN3, TMPRSS2, ODAM, GAPDHS, HOXC13, PDXK, NKX3-1, BRDT, MN1, ELN, POLG2, DLX4, DUSP2, BRD9, S100A4, GNGT1, DMRT1, AKR1C2, PDHA2, XYLT2, ARHGAP28,
TRAF4, NIT1, MPRIP, MROH7, SMAD6, LTA, BMP1, DNASE1, PANK2, LPAR2, RGS14, VGLL3, MYLK3, PTGES, ZDHHC8BP, FBXO22, GOLM1, UPK1B, PRSS21, EFHC1, POLD2, ADAM29, NF2, ZNF606, MRM2,
LCN1, SGSM2, ZNF79, ODF1, PTGER1, ZNF334, GPRC5C, PSMD5, SLC4A2, ZNF587, TRAPPC8, FHIP2B, PLEKHF1, IGSF3, ACTL7B, MRC2, PSME4, MAP3K3, TPSD1, IFI35, IL2, RUNX3, FNDC8, SHOX, SHOX2,
DECR1, GRIK4, CFD, AKT1, CCDC134, ZPBP, CSK, POU3F4, PRRX2, AANAT, C4BPB, MTOR, COL16A1, SOCS7, FBLN1, LRCH4, FHOD1, ADAM3A, SERPINB13, RSAD1, GRTP1, DDX4, PWP2, ZNF266, PNPO,
NPHP1, COLGALT1, DPEP3, KLK2, VCX2, RHBDD3, MYO3A, STARD7, DZANK1, HNF1B, MIOS, ZNF112, DHX58, TAS2R10, VOPP1, CCT6A, OXT, COMP, TSSK2, DNAJB12, CD151, GNAT1, PAGE1, PDE6H, ANKEF1,
SIM2, MID1IP1, GIP, MXRA7, CCDC70, WNT3, PIN1P1, MAGEB3, MTMR1, SLC25A31, FBXO24, BICC1, CAMK1D, SOX30, GOSR1, DCAF15, SETX, IL17A, CHST3, OBP2A, PYGO1, AKR1C1, ACSBG2, ELOVL6, FBLN2,
ZFP37, H2AP, VPS72, IL27RA, METAP1, TUBA3D, KRT17, GLP2R, TNK2, NEUROG1, IRX5, NUP155, CCAR2, AGGF1, SKI, NUP93, IDH3G, CENPB, TATDN2, SNED1, CFP, PRM2, HOXD9, MAVS, FAM168B,
TWIST1, SCARA3, ERMP1, CARD14, ELAC2, ANP32B, GARNL3, FKBP10, SOAT2, CPLANE1, CT62, NOC4L, STAMBP, MAP4K1, ANTXR1, CIDEC, PPP2R3B, CACNA1C, RPL10L, NKX6-1, GNPTAB, RNF32, CTSZ, ZC2HC1C, POP1,
ZNF613, PKM, SCAMP3, WDR41, VHL, GRAMD2B, CATSPERG, SEPTIN7, NFATC2IP, PDE9A, LDHAL6B, PDZD7, TFAP2A, HTRA2, TCOF1, LOC155060, ZNF562, ITSN1, CC2D1A, UBOX5, SHCBP1L, NUDCD3, SLC43A3, USP20, PLEKHS1,
PRM1, CACNA1G, RHOBTB3, IFNW1, FZD3, FKBP4, ABCF3, PRR4, PRMT8, UNC119, PRKACG, SMG6, FCER2, GSDMD, GABRE, OSR2, KRT4, TNP1, PIWIL2, HOXA1, CDC42EP3, CEP164

Decreased expression (233):
MSRA, HAO2, WDR45B, RAPGEF5, ADGRA3, DENND2D, P2RY14, COX6A1, CSF2RB, RGL1, MS4A3, BBOX1, SERPINI1, DYNC1I2, UGT2B28, DDAH1, RNF130, RNASET2, GBA3, MOGAT2, LDB2, SNAP91, NDUFA1, PNRC1, WHR1,
FLT1, PLD1, PRG2, TEX10, SERPINB1, RNF128, SCGB1D1, PLPBP, ELAVL4, CDH3, TMEM144, MMP8, PADI2, CACNB2, HOXA4, QDPR, PTGS1, OLA1, PRRG4, PLCL1, RNF122, CACNG3, SLC17A1, PELI2, TNFSF18,
PHYHIP, NEUROD6, CCRL2, AGTPBP1, GIPC2, RSL1D1, AAK1, SCGB2A1, PPP2CA, MRPS22, FOXN2, DYSF, RPL27, SERPINB10, PDZK1IP1, AJAP1, BSN, SLC17A3, TNFRSF10D, OR7A5, TBCE, KIF5A, HMGA2, TBC1D9, PRDM1,
SLC8A2, TESMIN, SLC22A11, PLEKHO2, AIF1, MOG, MCTP1, SCGB1D2, MNDA, CAVIN2, TXNRD1, CXCR6, RND3, CD164, CD200, GPRC5D, RAPGEF4, DNM3, ABHD17B, CHRNA1, RAB32, PARM1, SEC14L5, KIAA1549L, TUBA1B,
RPS14P3, PCLAF, CYBB, C1orf115, CUBN, ICAM1, RPS21, A2M, PIK3CG, CAMTA1, USP14, DERL1, P2RX1, PDZD8, PCGF3, FAIM2, PDK1, ITM2B, AK5, SLC25A38, HILPDA, OSTF1, MCM2, ANKRD34C, ZNF507,
P2RX4, GYPC, THBD, HPGDS, DEFA4, YWHAH, MRAP, BCL11A, SSR3, TNFSF10, ARPP21, PTPRN, TZMP1, FLI1, HOXA5, ADGRB3, LILRA2, LRPPRC, B3GNT2, LCP2, TTC1, GPR65, OSTM1, MAPK13, GNS,
ARMCX1, CST7, HJURP, CYP17A1, DNASE1L3, SLC22A6, ACE2, NDRG4, EPB41L3, SLAMF8, VAV3, OSBPL1A, VPS8, ZNF394, AKR1A1, MOAP1, MMUT, CCL20, GLA, DDOST, SEPTIN4, PGLYRP1, RPL9, SHTN1, CCND1,
ZNF345, ABCB1, ZNF189, CERS6, ATP5PD, TMEM176A, FZD4, ADGRL2, LTA4H, IDO1, PAK3, STMN4, ST3GAL6, PTEN, PTPRB, TMPO, KMO, RNASE3, ARPC3, C1orf54, FMO4, ART4, SLC7A9, MOBP, CPED1,
CTSG, VPS11, IFIH1, SPRING1, SCAMP5, CXCL10, JAM3, HAND2-AS1, JAKMIP2, SNRPF, EIF3M, RGS5, LXN, TPT1, MMP26, DHRS7B, TAAR2, ARHGAP15, CEP43, DHFR, RETN, CEACAM8, ECHDC2, MAG, RIPK2,
SPRYD7, RHOB, HLA-DQA1, ATG7, CFDP1, PECR, CNNM2, SERPINB2

Set: BRD-K86268010
